Organism: Homo sapiens
Source: Enrichr library LINCS L1000 Chem Pert
Set type: genes differentially expressed after treatment with a drug or compound
Resource: https://clue.io/

Up-regulated or higher (37):
- CTRB2 (chymotrypsinogen B2)
- ATP2B1 (ATPase plasma membrane Ca2+ transporting 1)
- ERG (ETS transcription factor ERG)
- TBC1D1 (TBC1 domain family member 1)
- RASGRP2 (RAS guanyl releasing protein 2)
- OGT (O-linked N-acetylglucosamine (GlcNAc) transferase)
- ARID1A (AT-rich interaction domain 1A)
- EPOR (erythropoietin receptor)
- PHKB (phosphorylase kinase regulatory subunit beta)
- NUP85 (nucleoporin 85)
- SOX11 (SRY-box transcription factor 11)
- LDB3 (LIM domain binding 3)
- DMWD (DM1 locus, WD repeat containing)
- ODR4 (odr-4 GPCR localization factor homolog)
- MAP2K2 (mitogen-activated protein kinase kinase 2)
- UBR7 (ubiquitin protein ligase E3 component n-recognin 7)
- CCHCR1 (coiled-coil alpha-helical rod protein 1)
- APOE (apolipoprotein E)
- SPDL1 (spindle apparatus coiled-coil protein 1)
- ACAA2 (acetyl-CoA acyltransferase 2)
- NFATC3 (nuclear factor of activated T cells 3)
- NBR1 (NBR1 autophagy cargo receptor)
- CLDN15 (claudin 15)
- KCNJ12 (potassium inwardly rectifying channel subfamily J member 12)
- CCND1 (cyclin D1)
- HLF (HLF transcription factor, PAR bZIP family member)
- PAX8 (paired box 8)
- ADH5 (alcohol dehydrogenase 5 (class III), chi polypeptide)
- ATG9A (autophagy related 9A)
- CREB3L1 (cAMP responsive element binding protein 3 like 1)
- LMO4 (LIM domain only 4)
- MCM3 (minichromosome maintenance complex component 3)
- NCR3 (natural cytotoxicity triggering receptor 3)
- MT1G (metallothionein 1G)
- MTMR7 (myotubularin related protein 7)
- WASHC3 (WASH complex subunit 3)
- HLTF (helicase like transcription factor)

Down-regulated or lower (32):
- CYLC1 (cylicin 1)
- CD7 (CD7 molecule)
- ATXN7L1 (ataxin 7 like 1)
- DENR (density regulated re-initiation and release factor)
- CSGALNACT2 (chondroitin sulfate N-acetylgalactosaminyltransferase 2)
- BABAM2 (BRISC and BRCA1 A complex member 2)
- TPD52L2 (TPD52 like 2)
- ANK2 (ankyrin 2)
- RAB27A (RAB27A, member RAS oncogene family)
- DDX3X (DEAD-box helicase 3 X-linked)
- APOL5 (apolipoprotein L5)
- TSPAN3 (tetraspanin 3)
- DNAH3 (dynein axonemal heavy chain 3)
- CNOT4 (CCR4-NOT transcription complex subunit 4)
- EIF4E2 (eukaryotic translation initiation factor 4E family member 2)
- CASKIN2 (CASK interacting protein 2)
- TMEM109 (transmembrane protein 109)
- SHC1 (SHC adaptor protein 1)
- NUP133 (nucleoporin 133)
- ABCG1 (ATP binding cassette subfamily G member 1)
- SESN1 (sestrin 1)
- ATP7A (ATPase copper transporting alpha)
- CPNE6 (copine 6)
- PHGDH (phosphoglycerate dehydrogenase)
- CAPN3 (calpain 3)
- BCAT1 (branched chain amino acid transaminase 1)
- RUVBL1 (RuvB like AAA ATPase 1)
- ACADL (acyl-CoA dehydrogenase long chain)
- FGF2 (fibroblast growth factor 2)
- TRIM2 (tripartite motif containing 2)
- YRDC (yrdC N6-threonylcarbamoyltransferase domain containing)
- DDX19A (DEAD-box helicase 19A)

Set: CPC009 PC3 24H-BRD-K18861610-10.0
